Gene list: Acne C0702166 human GSE10432 sample 297
Species: Homo sapiens
Database: Enrichr library Disease Perturbations from GEO
Study: GSE10432
Set type: genes differentially expressed in disease samples or models against controls
Resource: http://www.ncbi.nlm.nih.gov/geo/

Up-regulated or higher (308):
ACTA2 ACTC1 ACTN1 ACTN4 ADAM8 AGRN AKR1C1 AKR1C3 ALDH1A3 ALDH3B2 ANOS1 ANXA3 ANXA9 AQP3 AQP4 ARAP1 ASAH1 ASS1 ATP1B1 BBLN BCAS1 BCL10 BDNF BHLHE40 BLNK
BMPR2 BPGM BTG2 C1R C8A CADM1 CAPZB CASP1 CASP4 CCL17 CCN2 CDH5 CDKN1A CDKN2A CEACAM1 CEACAM5 CEACAM6 CEACAM7 CFB CFI CHIT1 CLDN8 CLINT1 CMAHP CNGA3
CRABP2 CTR9 CTSD CTSH CTSL CXCL1 CXCL2 CXCL3 CXCL6 CXCL8 CYP1B1 CYP24A1 DAB2 DDB2 DOP1B DPYD DUSP4 DUSP6 DYRK2 EDN3 EGR1 ELF3 ENTPD3 EPB41L1 EPHB2
ERBB2 EXPH5 FAM169A FBP1 FGA FGB FGF2 FHL2 FLRT2 FMOD FOXA1 FOXC1 FPR1 FUCA1 FUT8 FXYD2 FXYD3 FYB1 GABARAPL1 GABRP GATA3 GBP1 GBP2 GDF15 GHR
GLI3 GLRB GNE GPRC5B GPX2 GRB7 GYPA H2AC6 H2BC21 HIVEP1 HK2 HLA-C HOXA4 HOXA5 HOXB5 HPGD ICAM1 ID1 IER3 IFI16 IFI30 IFIT2 IFIT3 IFITM1 IFITM3
IGFBP3 IGFBP4 IGFBP6 IL4R IL6 INPP1 INPP5D INS IRF1 IRF6 ITGA2 ITGB6 IVL JAKMIP1 JUNB KIF5C KITLG KLK10 LAMA4 LAMP3 LCN2 LDOC1 LGALS8 LIMCH1 LITAF
LOC100287076 LRRFIP1 LYN MARCKSL1 MATR3 MDK MDM2 MDM4 MED13 MINDY2 MPZL2 MSH3 MTUS1 MXRA5 MYL9 MYLK N4BP2L1 NACC2 NCLN NDRG4 NFE2L2 NFKB1 NINJ1 NOTCH3 NR2F2
NRIP1 OAS1 OLR1 OSMR P2RY2 PAPSS2 PCDH7 PDLIM5 PGR PHLDB1 PHLPP1 PI3 PIK3C2B PIK3IP1 PIP5K1C PLA2G10 PLAAT3 PLAAT4 PLAU PLCH2 PLK2 PLPP3 PLXNB2 PNLIPRP2 PPM1D
PPT1 PRKCB PRKCD PRKD2 PRSS2 PRSS3 PSCA PSG7 PSMB10 PSMB9 PTK6 PTPRR RALGPS1 RARRES1 RBPMS RELB RELN RND3 RNF19B ROBO1 RPRD2 RPS6KA2 S100A7 S100A8 S100A9
SASH1 SAT1 SCAF11 SCGB1A1 SCGB1D2 SECTM1 SERPINB3 SERPINB4 SKAP2 SLC12A2 SLC16A7 SLC1A3 SLC39A8 SLCO3A1 SLIT2 SLPI SMAD3 SOD2 SOX4 SOX9 SPOCK2 SRI STAT6 SULF1 SUPT6H
SUSD6 SVIL TAGLN TAPBP TBL1X TCF7L2 TFPI TGFBI TIMP3 TJP3 TLE4 TLR3 TMCC1 TMEM259 TMEM87A TMSB4X TNFAIP2 TNFAIP3 TNFAIP8 TNFRSF10B TNFRSF1A TNFSF10 TNFSF9 TPST2 TRAFD1
TRIM14 TRIM16 TRIM16L TRIM2 TRIM22 TRIM31 TRIM38 TRIM58 TSPAN1 TSPAN6 TTC9 TUBA1A UBD UBE2D1 UBE2H UBE2L6 UBE2V2 UBQLN2 VCAM1 VEGFA VPS41 WBP2 WFDC2 WIPF2 WNT2
WNT5A WWC1 XCL2 ZBTB18 ZFP36 ZFP36L2 ZHX2 ZNF37A

Down-regulated or lower (292):
ABCA8, ABCB7, ABLIM3, ACAT1, ACO2, ACOX3, ACSL6, ADK, AGA, AIFM1, AMMECR1, AMOT, AMY2B, ANKRD46, ANXA2, ANXA5, AOX1, API5, ARAP2, AREG, ARL4A, ATP5F1A, ATP5MC3, ATP5PB, AURKA,
BMP7, BOP1, BUB1B, C1orf21, C6orf62, CA2, CALCB, CALU, CAPN9, CAV1, CCNA2, CCNB1, CCNB2, CCNE2, CCP110, CCT6B, CCT8, CD86, CDC25C, CDC6, CDH3, CDK1, CDKN1C, CDKN3, CENPA,
CENPE, CENPI, CETN3, CHEK1, CIT, CKMT1A, CKS2, CLCC1, CLU, CNR1, COIL, COL4A5, COL4A6, COL7A1, COX7B, CRH, CRYAB, CSRP2, CTSV, DDX19A, DDX21, DEFA6, DGKB, DHFR, DHRS2,
DIAPH2-AS1, DKK1, DLGAP5, DRD1, DSG1, DTYMK, EDIL3, EIF2S3, EIF3E, EIF4H, ELAVL4, ELOVL5, EMP3, ENPP1, EOLA1-DT, EOLA2-DT, F13B, FABP5, FAM13A, FANCI, FBN1, FERMT2, FIP1L1, FKBP5, FOXF1,
FRG1, GABRA3, GAL, GAS1, GCNT1, GEMIN2, GINS1, GLDC, GLUD1, GLUD2, GPA33, GPSM2, GRHPR, GSDME, GTF2F2, GTF2H3, H2AC7, H2AZ1, H2BC13, H4C3, HACD2, HHLA1, IFT25, IGFBP2, INA,
INPP5F, IPO5, KCNB1, KDM1A, KHDRBS3, KLF9, KPNA2, KRT14, KRT5, KRT6A, LAMA3, LDHB, LGALS1, LIFR, LMAN1, LMNB1, LOC100510023, LOC1720, LOX, LPIN1, LRRC14, LRRTM2, LSM1, LSM3, LY96,
MAD2L1, MAOA, MAP2, MCM4, MDFIC, MEIS1, MFAP5, MGP, MGST3, MMP15, MMP7, MORF4L2, MRPL19, MRPL58, MRPS31, MT1X, MYBL2, MYH6, NCAPD2, NCAPD3, NCBP2, NCKAP1L, NDC80, NDUFA5, NEK2,
NEUROD1, NNT, NOLC1, NOP56, NPHP1, NT5E, NUDT21, NUP133, NUP155, NUP42, OAT, ODC1, OIP5, OMD, OR1E1, ORC4, OXCT1, PAGE1, PAICS, PAPOLA, PCLAF, PDE3A, PDK4, PDZK1, PEG10,
PHKA2, PIWIL1, PLA2G4A, PMCH, PON2, PPIH, PRDX2, PRDX4, PRDX6, PRKAA1, PRKDC, PROS1, PSMB4, PSMD6, PTGER2, PTGES3, PTGFR, PTPN18, PTTG1, PTTG2, PXDN, RAD21, RAD51AP1, RFC3, RGS2,
RHOBTB1, RLN1, ROR1, RPL21, RPL23, RPS6KA5, RRM1, RRM2, RRS1, RSRP1, S100A10, SAMD4A, SCD, SEC13, SEPTIN4, SERPINB13, SFMBT1, SFT2D2, SH3PXD2A, SIM1, SLBP, SLC26A2, SLC2A5, SLC7A7, SLIT3,
SMC2, SMC4, SMG1P5, SMPDL3A, SNAP25, SNRPB2, SNRPG, SNTB2, SPAG5, SPARC, SPRYD7, SRSF2, SRSF3, STC1, SUB1, TCEAL1, TCEAL4, TCP1, TCP11L1, TEX30, TGFBR3, TPD52, TPTEP1, TRIP13, TSC22D3,
TWIST1, UBE2E1, UBE2S, UNC5C, UNG, UQCRB, UQCRFS1, UQCRH, URB1, VIM, VRK1, XRCC4, YBX1, ZBTB16, ZNF117, ZNF780A, ZWINT
